Organism: Homo sapiens
Source: Enrichr library LINCS L1000 Chem Pert
Set type: genes differentially expressed after treatment with a drug or compound
Resource: https://clue.io/

Up-regulated or higher (63):
ADO, AMIGO2, BTG1, CAMLG, CANT1, CCDC28A, CCNG2, CD44, CDK5RAP3, CITED2, DDIT4, DNAJC12, ECM1, EGR1, EGR2, ERBB3, ESR1, FOXO4, GOLGA8A, GOLGA8B, GPNMB, GPR137B, GREB1, GRN, H2AC25,
H2AC6, HBP1, HLA-B, HLA-E, HMOX1, HSD17B11, HSPA2, IFI27, IGF1R, KDM5B, KLHL24, LXN, MARCHF8, MARF1, MBTPS1, MT1H, MT1HL1, MT1X, MXI1, MYC, NBR1, NOP53, NT5E, PAWR, PCMTD2,
PSD3, QPCT, SAT1, SLC35E2B, SLC38A1, SNHG32, STC2, TGIF1, THBS2, TLE1, TPP1, TXNIP, WDR45

Down-regulated or lower (66):
RRM2, SLPI, CDK2AP1, ENC1, PITX1, EREG, CSE1L, PSMA7, FAH, FH, SYNCRIP, GTF2A2, ATP1B1, HSPB8, LTF, TUBA4A, CALM1, MYBL2, RRS1, PLAGL1, GPI, SCD, CDC25A, F13A1, SNRNP25,
RAB5IF, CFH, ME1, TUBB6, CCND3, GPX2, CFD, IMPA2, CDC42, CLU, PHLDA2, CYC1, ENO1, EBP, CDC6, GALE, CCNE2, CX3CR1, ADRB2, HAT1, ATAD2, RANBP1, C3, SPARCL1, NQO1,
AGT, MCM10, SLC4A4, HMGCS1, FEN1, DHCR7, KRT7, DNAJA1, ACAT2, S100A8, CD58, TMEM47, GLIPR1, GINS2, PIK3R1, NPR3

Set: LJP005 MCF7 24H-GSK-1059615-3.33
